Gene set: CPC014 ASC 24H-s1170-10.0
Species: Homo sapiens
Database: Enrichr library LINCS L1000 Chem Pert
Set type: genes differentially expressed after treatment with a drug or compound
Resource: https://clue.io/

Up-regulated or higher (62):
- ACRV1 (acrosomal vesicle protein 1)
- ACTL7A (actin like 7A)
- AIF1 (allograft inflammatory factor 1)
- AKR7A3 (aldo-keto reductase family 7 member A3)
- ARID1A (AT-rich interaction domain 1A)
- ATP6V0E1 (ATPase H+ transporting V0 subunit e1)
- ATP6V1C1 (ATPase H+ transporting V1 subunit C1)
- B4GALT1 (beta-1,4-galactosyltransferase 1)
- BAX (BCL2 associated X, apoptosis regulator)
- BHMT2 (betaine--homocysteine S-methyltransferase 2)
- CAPN1 (calpain 1)
- CCDC91 (coiled-coil domain containing 91)
- CDC42EP1 (CDC42 effector protein 1)
- CEP135 (centrosomal protein 135)
- CLPTM1 (CLPTM1 regulator of GABA type A receptor forward trafficking)
- COPS8 (COP9 signalosome subunit 8)
- COQ8A (coenzyme Q8A)
- CRYGB (crystallin gamma B)
- DENND3 (DENN domain containing 3)
- DNAJB2 (DnaJ heat shock protein family (Hsp40) member B2)
- EPB41L1 (erythrocyte membrane protein band 4.1 like 1)
- ERLIN2 (ER lipid raft associated 2)
- ESR1 (estrogen receptor 1)
- FAM120A (family with sequence similarity 120 member A)
- FAM234B (family with sequence similarity 234 member B)
- FBXO24 (F-box protein 24)
- FMO5 (flavin containing dimethylaniline monoxygenase 5)
- FOXG1 (forkhead box G1)
- FSHR (follicle stimulating hormone receptor)
- GABRP (gamma-aminobutyric acid type A receptor subunit pi)
- GAR1 (GAR1 ribonucleoprotein)
- GJD2 (gap junction protein delta 2)
- GNG13 (G protein subunit gamma 13)
- GTSE1 (G2 and S-phase expressed 1)
- GUCY1B1 (guanylate cyclase 1 soluble subunit beta 1)
- GUCY1B2 (guanylate cyclase 1 soluble subunit beta 2 (pseudogene))
- GUF1 (GTP binding elongation factor GUF1)
- HDC (histidine decarboxylase)
- IGF1R (insulin like growth factor 1 receptor)
- IL12A (interleukin 12A)
- IL22RA1 (interleukin 22 receptor subunit alpha 1)
- INO80B (INO80 complex subunit B)
- IPPK (inositol-pentakisphosphate 2-kinase)
- ITGB5 (integrin subunit beta 5)
- ITGB6 (integrin subunit beta 6)
- ITSN1 (intersectin 1)
- LILRB3 (leukocyte immunoglobulin like receptor B3)
- LIMK2 (LIM domain kinase 2)
- LMX1B (LIM homeobox transcription factor 1 beta)
- MAB21L1 (mab-21 like 1)
- MVB12B (multivesicular body subunit 12B)
- NTRK2 (neurotrophic receptor tyrosine kinase 2)
- OSBPL7 (oxysterol binding protein like 7)
- PPP2R5D (protein phosphatase 2 regulatory subunit B'delta)
- PRLH (prolactin releasing hormone)
- REEP4 (receptor accessory protein 4)
- TUBB6 (tubulin beta 6 class V)
- UCP3 (uncoupling protein 3)
- VIPAS39 (VPS33B interacting protein, apical-basolateral polarity regulator, spe-39 homolog)
- WNT7A (Wnt family member 7A)
- WSB2 (WD repeat and SOCS box containing 2)
- XK (X-linked Kx blood group antigen, Kell and VPS13A binding protein)

Down-regulated or lower (39):
- ARHGAP28 (Rho GTPase activating protein 28)
- ART3 (ADP-ribosyltransferase 3 (inactive))
- BAD (BCL2 associated agonist of cell death)
- BZW1 (basic leucine zipper and W2 domains 1)
- CA12 (carbonic anhydrase 12)
- CADM4 (cell adhesion molecule 4)
- CALML4 (calmodulin like 4)
- CBFA2T2 (CBFA2/RUNX1 partner transcriptional co-repressor 2)
- CFAP410 (cilia and flagella associated protein 410)
- CHD3 (chromodomain helicase DNA binding protein 3)
- CHD7 (chromodomain helicase DNA binding protein 7)
- CLEC7A (C-type lectin domain containing 7A)
- COA1 (cytochrome c oxidase assembly factor 1)
- CPSF7 (cleavage and polyadenylation specific factor 7)
- CYP51A1 (cytochrome P450 family 51 subfamily A member 1)
- DHDDS (dehydrodolichyl diphosphate synthase subunit)
- DNAJC1 (DnaJ heat shock protein family (Hsp40) member C1)
- DSP (desmoplakin)
- EHMT1 (euchromatic histone lysine methyltransferase 1)
- EIF5A (eukaryotic translation initiation factor 5A)
- ELK4 (ETS transcription factor ELK4)
- FAM149B1 (family with sequence similarity 149 member B1)
- HNRNPL (heterogeneous nuclear ribonucleoprotein L)
- HOOK1 (hook microtubule tethering protein 1)
- HTR3A (5-hydroxytryptamine receptor 3A)
- KDM5A (lysine demethylase 5A)
- KLHDC2 (kelch domain containing 2)
- KYAT3 (kynurenine aminotransferase 3)
- LSR (lipolysis stimulated lipoprotein receptor)
- MAP7D1 (MAP7 domain containing 1)
- MYL9 (myosin light chain 9)
- POU2F1 (POU class 2 homeobox 1)
- POU2F2 (POU class 2 homeobox 2)
- RENBP (renin binding protein)
- RFX5 (regulatory factor X5)
- SHTN1 (shootin 1)
- SMARCD2 (SWI/SNF related BAF chromatin remodeling complex subunit D2)
- STAT5B (signal transducer and activator of transcription 5B)
- TIMM17B (translocase of inner mitochondrial membrane 17B)
